Set: CRCGN015_MCF10A.WT.HP_24H:L03
Species: Homo sapiens
Database: Harmonizome dataset Carcinogenome Chemical Perturbation Carcinogenicity Signatures
Description: aflatoxin-b1 10.7 um perturbation at 24 h in MCF10A.WT.HP (Carcinogenome)
Set type: small molecule perturbation
Association: gene-small molecule perturbation associations by differential expression of gene following small molecule perturbation
Measurement: gene expression by L1000 assay

Increased expression (15):
- ADGRE5 (adhesion G protein-coupled receptor E5)
- CDPF1 (cysteine rich DPF motif domain containing 1)
- FGFR4 (fibroblast growth factor receptor 4)
- LOC122526780 (uncharacterized LOC122526780)
- INTS3 (integrator complex subunit 3)
- SYK (spleen associated tyrosine kinase)
- GRB10 (growth factor receptor bound protein 10)
- SESN1 (sestrin 1)
- RGS2 (regulator of G protein signaling 2)
- DDB2 (damage specific DNA binding protein 2)
- UGDH (UDP-glucose 6-dehydrogenase)
- TXNL4B (thioredoxin like 4B)
- DCUN1D4 (defective in cullin neddylation 1 domain containing 4)
- MOK (MOK protein kinase)
- CHEK1 (checkpoint kinase 1)

Decreased expression (16):
- ISOC1 (isochorismatase domain containing 1)
- ITFG1 (integrin alpha FG-GAP repeat containing 1)
- CCNB1 (cyclin B1)
- HMG20B (high mobility group 20B)
- TSPAN4 (tetraspanin 4)
- CANT1 (calcium activated nucleotidase 1)
- PSRC1 (proline and serine rich coiled-coil 1)
- NPDC1 (neural proliferation, differentiation and control 1)
- S100A8 (S100 calcium binding protein A8)
- SLC5A6 (solute carrier family 5 member 6)
- ATG3 (autophagy related 3)
- DNAJA3 (DnaJ heat shock protein family (Hsp40) member A3)
- BASP1 (brain abundant membrane attached signal protein 1)
- PIK3C2B (phosphatidylinositol-4-phosphate 3-kinase catalytic subunit type 2 beta)
- FAM234B (family with sequence similarity 234 member B)
- TM9SF2 (transmembrane 9 superfamily member 2)
